Organism: Homo sapiens
Source: Harmonizome dataset LINCS L1000 CMAP Chemical Perturbation Consensus Signatures
Set type: small molecule perturbation
Association: gene-small molecule associations by differential expression of gene following small molecule perturbation
Measurement: gene expression by L1000 assay

Increased expression (18):
CCND3, ST3GAL5, UBE2Q1, NECAP2, LARP4B, SGK1, CDIP1, JUN, SYNE3, WBP1L, STUB1, ATP11A, GS1-600G8.3, KISS1, IFT140, MAPK14, RAB29, ITM2C

Decreased expression (15):
- SRC (SRC proto-oncogene, non-receptor tyrosine kinase)
- RNF167 (ring finger protein 167)
- HPRT1 (hypoxanthine phosphoribosyltransferase 1)
- SPAG16 (sperm associated antigen 16)
- EXOG (exo/endonuclease G)
- AVIL (advillin)
- PDE4C (phosphodiesterase 4C)
- PTBP2 (polypyrimidine tract binding protein 2)
- ZC3H14 (zinc finger CCCH-type containing 14)
- ZNF410 (zinc finger protein 410)
- ERH (ERH mRNA splicing and mitosis factor)
- TSPAN15 (tetraspanin 15)
- FAIM2 (Fas apoptotic inhibitory molecule 2)
- GOSR2 (golgi SNAP receptor complex member 2)
- HYAL4 (hyaluronidase 4)

Set: BRD-K78633583
